CCDC25
Homo sapiens, Harmonizome dataset CM4AI KOLF21J CRISPRi Gene Perturbation Atlas

coiled-coil domain containing 25.  (NCBI Entrez Gene Database, 55246)

Set type: gene perturbation
Association: gene-gene perturbation associations by differential expression of gene A following perturbation of gene B
Measurement: gene expression by RNA-seq

Increased expression (216):
TRIM63, PTH2, CD300LB, CEP295NL, FOLR2, ADH1A, GRIA2, RFPL3, BIRC3, UBE2U, SLC35G6, PCDHB8, AUNIP, RLBP1, NRN1, PTOV1, CFHR5, FAM187B, WDR87, CD19, HCRTR1, BSX, GUCY2F, AVP, CPLX4,
SPACA3, CDRT15, LVRN, NMUR2, SLC22A7, EPHB3, IL23R, TAS2R10, B3GNT6, GNAT1, TMEM71, RGPD3, CELA1, ACVRL1, WNT8A, RFX6, MUC22, RHO, TPRX1, SPDYE8, CCDC187, TBXT, SMIM41, SLC7A13, OTOS,
ST6GALNAC2, GPX5, RHCG, OR2T8, WDR97, H2BW1, C8orf90, CIMAP1D, MDFIC2, H4C14, OR52P1, CLTRN, CLEC20A, CPHXL, H2BW2, PKD2L1, C1QTNF9B, NPFF, SLC9A3, APOBEC1, OVOL3, CATSPER3, IL31RA, HPR, MAG,
OR7C1, CLDN22, GLIPR1L2, ASB4, HSPA2, OR52E4, DYNLRB2, GATA6, CSAG3, MS4A5, SOAT2, SAA1, NXPE1, SPDEF, MGP, PHOSPHO1, PENK, PRSS38, TIGIT, CCL25, KCNK3, RBMXL2, RGS11, SLC22A31, RORC,
ALDH3A1, DDI1, MAB21L1, PLA2G2C, POU4F2, IER5L, OR1B1, FOSB, GPR150, OXGR1, EFCAB9, GPR12, TPPP2, P2RX6, CD200R1, TG, KLK15, IGF1, ZC3H11D, RAN, PCDH12, CHI3L2, TEKT5, PTGIR, COX6A2,
EMP1, FOXRED2, B4GALNT2, ISLR, IL13, SEC14L3, SLC17A8, CLEC18B, NLRP14, PF4V1, SLX1A, TMPRSS15, PSMA8, AHSG, ATP6V0D2, SYTL5, ANKRD2, ADAM21, CHRFAM7A, GCSAML, RBP4, IRX4, CFB, GPD1, NEUROD1,
NLRP13, KCNJ1, STOML3, RTN4RL1, PIK3C2G, SLC7A4, WFDC10A, CLCA1, POTEF, NPAS4, PTBP1, ZPBP, PUM2, GPR75, ZNF551, GSAP, RNF34, SIK2, PCGF6, ZNF317, WARS1, SPMIP5, ERI1, POLG, GNMT,
SNRNP48, CCDC85B, RPL23, TSPOAP1, PRDM15, STX1B, MRPL54, IPPK, LRRTM3, NRAS, ZBTB5, CXCL5, FAM53A, CMTR2, PHC1, RAMP1, SLC60A2, ST8SIA1, NOXA1, TLE3, RPS7, SLC16A4, UQCRFS1, SET, YIPF3,
UNC119B, DIS3, EXOSC9, PRELID3A, NELFE, DENND1A, B3GALT1, PUSL1, LMF2, TASOR2, BCKDK, SIKE1, RPSA, ZMPSTE24, TMA7, NOXRED1

Decreased expression (107):
- ALPK2 (alpha kinase 2)
- PEAR1 (platelet endothelial aggregation receptor 1)
- ARGFX (arginine-fifty homeobox)
- GOLGA6L4 (golgin A6 family like 4)
- AK9 (adenylate kinase 9)
- SAXO4 (stabilizer of axonemal microtubules 4)
- NTSR1 (neurotensin receptor 1)
- CXCL17 (C-X-C motif chemokine ligand 17)
- C1orf162 (chromosome 1 open reading frame 162)
- SCGB1A1 (secretoglobin family 1A member 1)
- GNG8 (G protein subunit gamma 8)
- ERVFRD-1 (endogenous retrovirus group FRD member 1, envelope)
- PCDHB10 (protocadherin beta 10)
- SHISA7 (shisa family member 7)
- ZBTB44 (zinc finger and BTB domain containing 44)
- CRX (cone-rod homeobox)
- DNASE2 (deoxyribonuclease 2, lysosomal)
- IZUMO4 (IZUMO family member 4)
- ATOH7 (atonal bHLH transcription factor 7)
- SCRG1 (stimulator of chondrogenesis 1)
- PRR29 (proline rich 29)
- RPH3A (rabphilin 3A)
- BTBD18 (BTB domain containing 18)
- EXOC3L1 (exocyst complex component 3 like 1)
- GP1BB (glycoprotein Ib platelet subunit beta)
- KCNJ11 (potassium inwardly rectifying channel subfamily J member 11)
- GBGT1 (globoside alpha-1,3-N-acetylgalactosaminyltransferase 1 (FORS blood group))
- PCDHAC1 (protocadherin alpha subfamily C, 1)
- ADAP1 (ArfGAP with dual PH domains 1)
- CCDC27 (coiled-coil domain containing 27)
- MYADML2 (myeloid associated differentiation marker like 2)
- MATCAP2 (microtubule associated tyrosine carboxypeptidase 2)
- SPHKAP (SPHK1 interactor, AKAP domain containing)
- NTN5 (netrin 5)
- PROZ (protein Z, vitamin K dependent plasma glycoprotein)
- KLF1 (KLF transcription factor 1)
- ITGAL (integrin subunit alpha L)
- ZNF541 (zinc finger protein 541)
- DUSP29 (dual specificity phosphatase 29)
- PLB1 (phospholipase B1)
- STARD6 (StAR related lipid transfer domain containing 6)
- NSUN2 (NOP2/Sun RNA methyltransferase 2)
- H3C8 (H3 clustered histone 8)
- GNG3 (G protein subunit gamma 3)
- WDR89 (WD repeat domain 89)
- ELL3 (elongation factor for RNA polymerase II 3)
- FGF13 (fibroblast growth factor 13)
- ZFYVE26 (zinc finger FYVE-type containing 26)
- GPR171 (G protein-coupled receptor 171)
- RGL2 (ral guanine nucleotide dissociation stimulator like 2)
- RHOD (ras homolog family member D)
- IZUMO2 (IZUMO family member 2)
- TRMT5 (tRNA methyltransferase 5)
- GRIN3B (glutamate ionotropic receptor NMDA type subunit 3B)
- HSD17B1 (hydroxysteroid 17-beta dehydrogenase 1)
- FAM117A (family with sequence similarity 117 member A)
- HLTF (helicase like transcription factor)
- RABGGTA (Rab geranylgeranyltransferase subunit alpha)
- TMCC2 (transmembrane and coiled-coil domain family 2)
- NTN4 (netrin 4)
- ZNF221 (zinc finger protein 221)
- PTPN9 (protein tyrosine phosphatase non-receptor type 9)
- IARS1 (isoleucyl-tRNA synthetase 1)
- RNASEH2C (ribonuclease H2 subunit C)
- BABAM2 (BRISC and BRCA1 A complex member 2)
- TSPYL5 (TSPY like 5)
- RAB13 (RAB13, member RAS oncogene family)
- LHFPL3 (LHFPL tetraspan subfamily member 3)
- DCLK1 (doublecortin like kinase 1)
- TSPAN5 (tetraspanin 5)
- SHISA2 (shisa family member 2)
- CRYGB (crystallin gamma B)
- TMEM237 (transmembrane protein 237)
- ZNF324B (zinc finger protein 324B)
- MEI1 (meiotic double-stranded break formation protein 1)
- GOLGA6L10 (golgin A6 family like 10)
- RAB11FIP5 (RAB11 family interacting protein 5)
- FAM20B (FAM20B glycosaminoglycan xylosylkinase)
- ARHGEF35 (Rho guanine nucleotide exchange factor 35)
- PTCD2 (pentatricopeptide repeat domain 2)
- NDUFB10 (NADH:ubiquinone oxidoreductase subunit B10)
- MON1B (MON1 vesicular trafficking associated B)
- CFAP74 (cilia and flagella associated protein 74)
- UBXN6 (UBX domain protein 6)
- DHRSX (dehydrogenase/reductase X-linked)
- TMOD2 (tropomodulin 2)
- ASB14 (ankyrin repeat and SOCS box containing 14)
- MTERF3 (mitochondrial transcription termination factor 3)
- ACAP2 (ArfGAP with coiled-coil, ankyrin repeat and PH domains 2)
- ZNF627 (zinc finger protein 627)
- ANKRD13C (ankyrin repeat domain 13C)
- NGLY1 (N-glycanase 1)
- GNG7 (G protein subunit gamma 7)
- PCDHB3 (protocadherin beta 3)
- RBMX2 (RNA binding motif protein X-linked 2)
- TMEM150A (transmembrane protein 150A)
- TLNRD1 (talin rod domain containing 1)
- LRRC75A (leucine rich repeat containing 75A)
- NDC80 (NDC80 kinetochore complex component)
- SLC25A6 (solute carrier family 25 member 6)
- TSPAN33 (tetraspanin 33)
- SLC39A13 (solute carrier family 39 member 13)
- FAM120B (family with sequence similarity 120 member B)
- MTA1 (metastasis associated 1)
- PKP2 (plakophilin 2)
- C5AR1 (complement C5a receptor 1)
- PCSK5 (proprotein convertase subtilisin/kexin type 5)
